Terreic-Acid
Homo sapiens, Enrichr library LINCS L1000 Chem Pert Consensus Sigs

Set type: genes differentially expressed after treatment with a drug or compound
Resource: https://maayanlab.cloud/sigcom-lincs/#/Download

Up-regulated or higher (246):
A2M, ABCA8, ABCC2, ABCC3, ABCG2, ABHD3, ADCY7, ADGRL4, AKAP12, AKR1B10, AKR1C1, AKR1C2, AKR1C3, ALDH1A1, ALDH1A3, ALDH3A1, ANO1, ANPEP, ANXA10, AP1S2, APLP2, ARHGEF40, ARHGEF6, ARPC1B, ASPH,
ATP2B1, BAALC, BAG2, BAG3, BHMT2, C1S, CA2, CANX, CASP4, CASP7, CAV1, CAV2, CBR1, CBR3, CCND1, CCR1, CD58, CDC42SE1, CDH2, CDO1, CENPX, CFI, CHI3L1, CHORDC1, COPS7A,
CPT1A, CSTA, CXCL6, CXCL8, DDR2, DENND1B, DHRS3, DHRS7, DIO2, DKK1, DNAJA1, DNAJB1, DUSP6, EDN3, EGLN3, EIF2S3, EIF5, FABP7, FANCL, FAS, FCGBP, FGF2, FN1, FOSL1, FOXD1,
FSCN1, G6PD, GABRE, GABRP, GALNT12, GAP43, GCLM, GLIPR1, GMFG, GNG11, GPM6B, GPX2, GSAP, GSR, GSTO1, HACD3, HAPLN1, HEY1, HGF, HHEX, HMGB1, HMOX1, HOMER1, HOXB2, HOXB7,
HSD17B2, HSP90AA1, HSPA1A, HSPA6, HSPA8, HSPD1, HSPE1, HSPH1, ID1, ID3, IFNGR1, IL13RA2, IL17RB, INHBE, INPP5F, JPT1, KCNG1, KCNJ2, KEAP1, KRT19, KYNU, LAMA4, LHFPL2, LIMS1, LMO2,
LMO4, LTBP3, LY6D, LYRM1, MAFB, MAP4K4, MAT2A, MLLT11, MRPL42, MSRB1, MSX1, MYO1B, NCK2, NDRG2, NES, NETO2, NID1, NIT2, NKX3-1, NLGN4X, NMB, NOTCH3, NQO1, NR2F1, NRCAM,
NRP1, OSMR, PARP2, PCOLCE2, PCSK6, PDGFA, PDGFRA, PDIA3, PFDN4, PGD, PGRMC1, PHLDA1, PIPOX, PIR, PKIA, PLAT, PLBD1, PLIN3, PLK2, PLPP3, POPDC3, PPBP, PPP1R3C, PRDX1, PRKACB,
PROM1, PSMD11, PTHLH, PTN, PTPRZ1, RAB14, RAB1A, RAD23B, RASA1, RBMS1, RGS2, RGS4, RPS27L, RTN4, S100P, SCG5, SCRG1, SEL1L3, SELENOT, SERPIND1, SERPINF1, SERPINH1, SH2B3, SLC20A1, SLC30A1,
SLC4A4, SLC7A11, SMAGP, SOD1, SOWAHC, SPHK1, SPRED2, SPRY4, SQSTM1, SRPX2, SRSF1, STEAP3, STIP1, STK17A, STX1A, SULT1A1, SULT1A2, SYNM, TALDO1, TBX2, TCF4, TCN1, TEK, TENT5A, TF,
TFPI, TGFBI, TMEM100, TNFSF10, TPBG, TPRKB, TRIB2, TRIB3, TRIM16, TRIM9, TSPAN7, TUBB2A, TXN, TXNRD1, UCHL1, UFD1, UGDH, UGT2A3, WNT5A, WSB2, WWTR1

Down-regulated or lower (246):
ABAT ACBD3 ACSL1 AEBP1 AFF1 AHNAK2 AKT3 ALDH6A1 ANKRD6 ANOS1 ANXA3 AOC1 APOD APOLD1 AREG ARG2 ARHGAP29 ARID5B ARL4C ARMCX1 ARMCX2 ATF3 ATP6V1H AURKB BASP1
BCL7A BNIP3 BNIP3L C2CD5 C3 CALB1 CAPN3 CBLB CCL20 CCNB2 CCNG2 CD40 CD55 CDC20 CDC42EP3 CDH1 CDK2AP2 CDKN1B CDKN1C CEBPD CETN2 CFB CHIT1 CKB CLDN3
CLIC3 CLIC5 COL10A1 COL11A1 COMP CRISPLD2 CST1 CST3 CUTA CYFIP2 CYP51A1 DAPK1 DEPP1 DEPTOR DHCR24 DHCR7 DPEP1 DPM3 DSP DVL2 EGR1 EIF1AY EIF2AK3 ELOVL5 ENPP4
ERBB4 F3 FAAH FADS1 FADS2 FAM117A FARP1 FBLN2 FDFT1 FDPS FILIP1L FLRT3 FOLR1 FOS FOSB FOSL2 FOXO3 FUCA1 GADD45B GALNT11 GAS1 GAS6 GATA6 GMPR GPSM2
GPX4 HCFC1R1 HMG20B HMGB2 HMGCR HMGCS1 HMGN4 IDI1 IFITM1 IFT57 IGFBP5 INHBA INSIG1 IRF6 IRS2 ITGA3 JUND KDM5D KLF5 KLF6 KLF9 KLHDC2 KLHL24 KLK11 KLK5
KYAT3 LAMP5 LCN2 LDB3 LDHB LDLR LDOC1 LGR5 LMCD1 LMO3 LPIN1 LRRC15 LSS LTF LUM MAL MAMLD1 MAP7 MIS18BP1 MSMB MSMO1 MYB MYH10 MYO1D NAV2
NBL1 NDRG1 NEBL NEK2 NEU1 NFIL3 NFKBIA NKX2-1 NNMT NOX4 NPC1 NPY NR4A1 NSDHL NXN OLFM4 OPTN ORAI3 PCCA PCP4 PCYT2 PDGFRL PDK4 PEG10 PER1
PKN1 PKP4 PLA2G15 PLCB4 PLN PNMA2 POLD2 POMZP3 PRKCI PRUNE2 PSRC1 PTGDS PTGS2 PXDC1 RAB11FIP1 RAB33A RASGRP1 REG1A REG1B RHOB RNF43 RNMT RPS4Y1 RRAGD S100A8
SCNN1A SCUBE2 SDC4 SEMA3B SGK1 SIK1 SLC19A2 SPINT2 SPTAN1 SQLE SREBF2 ST6GALNAC5 TACSTD2 TBCD TCEA2 TECR TFF1 THBS1 THBS2 TIMM9 TIPARP TKTL1 TM7SF2 TMEM176A TMEM176B
TMPRSS3 TNNT1 TNS1 TOP2A TPPP3 TSC22D3 TSPAN4 TUBB4A TXNIP UBAP2 UCP2 VGLL4 WIPI1 ZBED2 ZBTB16 ZDHHC11 ZFP36 ZNF331 ZNF395 ZNF451 ZSCAN18
